Organism: Rattus norvegicus
Source: Enrichr library DrugMatrix
Set type: genes differentially expressed in rat or human cells and tissues after a compound
Resource: https://ntp.niehs.nih.gov/drugmatrix/

Up-regulated or higher (250):
Abcf1, Acly, Acsl4, Acy1, Adh1c, Adm, Adprs, Akr1b15, Ampd3, Anapc11, Anxa2, Anxa5, Ap1ar, Arl8a, Arl8b, Armc10, Asns, Atf3, Atg101, Atp6ap2, Atp6v0b, Atp6v1a, Atp6v1c1, Atp6v1f, Atp6v1h,
Bckdhb, Bri3, Bsg, Btg2, Bzw1, C1qbp, Canx, Cars1, Casp4, Casp7, Ccl2, Ccng1, Cd44, Cd63, Cdkn1a, Chac1, Chchd4, Chmp5, Chordc1, Ciao2b, Cisd1, Clta, Cmss1, Cnn3, Cnppd1,
Commd6, Commd8, Comtd1, Cox17, Cox5a, Cstb, Cth, Ctsd, Ctsl, Cyp1a1, Cyp51, Dclre1a, Dennd5a, Dgat2, Dio3, Dnaja2, Dnajb9, Dnajc3, Dnase2b, Dot1l, Dsp, Dynll2, Eef1b2, Eef1e1, Egln1,
Eif2s1, Eif2s2, Eif3g, Eif4ebp1, Emc6, Esam, Etf1, Fads1, Fads3, Fasn, Fcf1, Fkbp1a, Fosl1, G0s2, G6pd, Gadd45a, Gars1, Gem, Gpnmb, Grn, Gspt1, Gsta2, Gstp1, Gtpbp2, Hadhb,
Haus8, Hbp1, Herpud1, Hip1r, Hmgcr, Hmox1, Hprt1, Hspa5, Hspa8, Hspb8, Iars1, Idi1, Ifrd1, Kcna2, Klf4, Kpna3, Lamtor1, Lars1, Ldha, Lgals3, LOC103690178, Maml3, Manba, Manf, Map2k1,
Mapk6, Mgmt, Minpp1, Mrps18b, Mrto4, Msmo1, Mthfd2, Mvd, Myadm, Nap1l1, Ndrg1, Ngdn, Nifk, Nme2, Npc2, Npm1, Nqo1, Nsa2, Nsun2, Ntmt1, Nupr1, Osbp, Oser1, Ostf1, Pacc1,
Pdcd2, Pdia4, Pdrg1, Pelo, Pfdn2, Pgap6, Pgk1, Pitpnb, Plekhb2, Plin3, Plpp5, Pmm2, Pmvk, Ppif, Ppm1a, Ppp1r15a, Prps1, Psat1, Psph, Pts, Pum3, Pvr, Rab11fip5, Rab6a, Ran,
Rbis, Rbm3, Rbpms2, RGD1565157, Rnh1, Rnps1, Rpl10a, Rpl12, Rpl23, Rpl6, Rps17, Rps20, Rps3a, Rpsa, Rrp7a, Rsad2, Rsl1d1, Rufy1, Runx1, Rybp, Sars1, Sc5d, Sdf2l1, Secisbp2l, Serpina3c,
Sf3b2, Skap2, Slc17a5, Slc2a1, Slc38a2, Slc3a2, Slc7a1, Slc7a5, Smad5, Smim7, Smox, Sms, Spns1, Ssx2ip, Stk10, Stx4, Sypl1, Tars1, Tcp1, Tecpr1, Tes, Tln2, Tmem147, Tmem254, Tmem256,
Tmem38b, Tnfrsf12a, Tollip, Tpm4, Trir, Trnt1, Tuba1b, Txndc12, Uap1l1, Ube2b, Ube2f, Utp3, Vps51, Wars1, Wbp2, Wdr12, Wdr45, Yae1, Yars1, Ybx3, Ypel3, Ywhag, Zc3h15-ps3, Zfp655, Zwint

Down-regulated or lower (350):
Urah, Fam162a, Dnpep, Mrpl18, RGD1561181, Reln, Atp5mc2, Adtrp, Cavin3, Rab5if, Tubb4b, Ak3, Ccni, Khk, Lman1, Acadm, Rnf114, C9, Alcam, Hsd17b6, Abcb11, Ldhal1, Srd5a1, Selenbp1, Apoc1,
Asgr1, Nme3, Txndc15, Pdia3, Msrb1, Psme2, Mrpl17, Dusp3, Zfp36l1, Rhoc, Sptbn1, Prdx1, St3gal6, Txn1, Oas1k, Eci3, Hnrnpa1, Cfi, C13h1orf115, Lamtor2, Psmb3, Pah, Acadvl, Gbe1, Glyatl2,
Tmem176a, Ergic1, Lrpap1, Vkorc1, Atp5mc3, Cxxc5, Pnrc1, Btbd2, Cideb, Cpb2, Hmgn1, Cyp4f6, Selenop, Atp5f1a, Wsb2, Tpt1, Copb2, Glul, Cdh17, Acadl, Selenof, Cycs, Ctsc, C4bpa, Irf7,
Vmp1, Gtf2b, Dram2, Ptgr1, Akt1, Rpl10, Ephx1, Uqcrc2, Depp1, Orm1, Gc, Churc1, Nap1l4, Bkgd, Lamp2, Atp5pb, Sox4, Tagln2, Selenow, Emc10, F10, Acta1, Serping1, Nr0b2, Tsen34,
Rbbp7, Rhoa, Dynll1, Comt, Plbd2, Arhgap8, Ei24, Alb, Pkdcc, Itih3, Hspe1, Sod1, Cyp2c6, Tbca, Tmem14c, Cxcl11, Pcbp1, Mxd4, Dpp4, Nrep, HSD3B, Resf1, Gldc, Itm2c, Ndufa5,
Rarres2, Pgrmc1, Swi5, Ywhah, Sorbs2, Slc4a4, Phlda3, Mtarc2, Gamt, Atp5po, Mgat1, Dhrs3, Psma4, Nedd4, Cib1, LOC685548, Cyb5a, Hnrnpm, Dhrs1, RGD1564906, Sult1a1, Rnls, Akr7a3, Slc22a18, Fam3a,
Adi1, Pecr, Palm2akap2, Clu, Cyp2c22, Lgals3bp, C4bpb, Fth1, Copz1, LOC100910973, Agrn, LOC100125365, Slc12a7, Rack1, Cdc42, Nfe2l2, Serpina3n, Rab17, Cp, Azgp1, Nipsnap3a, Ca3, Tmed9, Map3k12, S100a16,
Ccdc47, Pdcd6ip, Cdc50a, Pyroxd2, Ctnnal1, Plpp2, Fat1, Rps11, Vps9d1, Vtn, Tst, Mgst1, Serpina10, Mal2, Apoa1, Psme1, Spp2, Kdelr1, Lurap1l, Avpr1a, Hmgn3, Ppfibp1, Nedd8, Dync1li2, Tacr1,
Rpl39, Arl6ip5, Havcr1, Atp5f1d, Nnt, Micos10, Apoa2, Dpagt1, Eif4g2, Sh3bgr, Enpp3, Mpc1, Tram1, Ilk, Cyp3a18, Enpp1, Mpnd, Nt5e, Sqor, Psmb9, Maob, Akr1a1, Cxcl9, Creg1, Csrp1,
F5, Tagln, Hp, Hrg, Slc40a1, Sdhb, Wfdc2, Pnp, Wdr1, Tap1, Mrpl16, Psma2, Tgm2, Psme4, Psmb10, Fabp7, Ddx6, Ebpl, Nit1, Mdh2, Plpp3, Cops9, Trap1, Serpinb9, Naxe,
Ninj1, Wdr83os, Cd74, Rps19, Snrpel1, Atp5f1c, Pfdn5, Rnase4, Pccb, Lsr, Cnp, Tmem223, Rps10, Alad, Sparc, Ybx1, Alg5, Gda, Irf1, Acaa2, Arf4, Fbxw5, Ptpn21, Ccz1, Cops6,
Ube2l6, Proc, Fgb, Cd302, Ccl6, Stap2, Emc3, Mif, Gstm1, Gsta3, Park7, Gypc, P4ha2, Tmem205, Glod4, Nlgn2, Flna, Apcs, Stard10, Mfge8, Calm3, Bcap31, Col18a1, Srrm2, Tardbp, UGT1A6,
Adora3, Anp32a, Gstt3, Rnf128, Lcat, Decr1, Rida, Mrps16, Pabir1, Pon2, Ethe1, C2, Gabarap, Hadh, Ndufb8, Babam2, Snw1, Psmg1, Pttg1ip, RT1-Da, Calm2, Pigr, Pdlim1, Acad8, Carhsp1,
Nipsnap1, Psma5, Psmc2, Tyrobp, Dab2ip, Pon1, LOC120101643, Ugp2, Mrfap1, Slc25a3, Stt3b, Ubl3, Ugt2b15, Gclc, Osbpl9, Aldh3a2, Rbp1, Tm4sf4, Hsbp1, Anapc2, C17h6orf62-ps1, C1s, C3, Wbp1l

Gene list: Olanzapine-250 uM in DMSO-Rat-Primary rat hepatocytes-1d
